# CPC013 HCC515 6H-BRD-U37049823-10.0

Organism: Homo sapiens
Source: Enrichr library LINCS L1000 Chem Pert
Set type: genes differentially expressed after treatment with a drug or compound
Resource: https://clue.io/

Up-regulated or higher (57):
ADSL, ALDH18A1, AMOT, AOX1, AP3S2, APEH, ARMH3, ARTN, ATP6V0C, AURKA, B4GALT3, BAHD1, BATF, BLNK, BLOC1S1, BTF3P11, C1D, C2orf68, CA12, CACYBP, CBFA2T2, CCND2, CERS4, CLCN7, CLCNKB,
CYP2A7, DDX19A, DIAPH1, DICER1, DRD1, DSG2, ERG, FBLN2, FZD7, GH1, GPATCH8, GREM2, HDC, HESX1, HOOK2, IGHM, ILK, KAT7, KLF3-AS1, MLLT11, NAXD, NOTCH1, PRY, SMARCA4, TMEM97,
TRIM13, UBE2L6, USP14, XK, XPNPEP2, ZNF586, ZNF593

Down-regulated or lower (48):
- ABCG1 (ATP binding cassette subfamily G member 1)
- ADRA2A (adrenoceptor alpha 2A)
- ALOX5AP (arachidonate 5-lipoxygenase activating protein)
- AMDHD2 (amidohydrolase domain containing 2)
- ANKRA2 (ankyrin repeat family A member 2)
- ATF7IP (activating transcription factor 7 interacting protein)
- CALU (calumenin)
- CASP1 (caspase 1)
- CASP2 (caspase 2)
- CBLN1 (cerebellin 1 precursor)
- CFAP68 (cilia and flagella associated protein 68)
- CLEC7A (C-type lectin domain containing 7A)
- CNOT4 (CCR4-NOT transcription complex subunit 4)
- CTSS (cathepsin S)
- DNAJC4 (DnaJ heat shock protein family (Hsp40) member C4)
- DRAM1 (DNA damage regulated autophagy modulator 1)
- EIF5A (eukaryotic translation initiation factor 5A)
- ELOVL6 (ELOVL fatty acid elongase 6)
- ENSA (endosulfine alpha)
- ERBIN (erbb2 interacting protein)
- FAM149B1 (family with sequence similarity 149 member B1)
- FKBP1A (FKBP prolyl isomerase 1A)
- GAS2 (growth arrest specific 2)
- GHITM (growth hormone inducible transmembrane protein)
- GPR39 (G protein-coupled receptor 39)
- HYOU1 (hypoxia up-regulated 1)
- IFNA14 (interferon alpha 14)
- IMPDH1 (inosine monophosphate dehydrogenase 1)
- KCNA6 (potassium voltage-gated channel subfamily A member 6)
- KIF15 (kinesin family member 15)
- KLK13 (kallikrein related peptidase 13)
- KNG1 (kininogen 1)
- KRT5 (keratin 5)
- NPC2 (NPC intracellular cholesterol transporter 2)
- NPR2 (natriuretic peptide receptor 2)
- NR4A2 (nuclear receptor subfamily 4 group A member 2)
- NSUN6 (NOP2/Sun RNA methyltransferase 6)
- OLFML2B (olfactomedin like 2B)
- PIGV (phosphatidylinositol glycan anchor biosynthesis class V)
- PLPP1 (phospholipid phosphatase 1)
- PLSCR2 (phospholipid scramblase 2)
- POLR2E (RNA polymerase II, I and III subunit E)
- PRDX6 (peroxiredoxin 6)
- PTPN22 (protein tyrosine phosphatase non-receptor type 22)
- RNASEH2A (ribonuclease H2 subunit A)
- SH3BP5 (SH3 domain binding protein 5)
- SLC29A1 (solute carrier family 29 member 1 (Augustine blood group))
- TMEM109 (transmembrane protein 109)
